Gene set: MAPK12 knockdown 96h HT29
Species: Homo sapiens
Database: Enrichr library L1000 Kinase and GPCR Perturbations
Set type: genes differentially expressed after knockdown, knockout, mutation or overexpression of the named gene
Resource: https://clue.io/

Up-regulated or higher (300):
UFM1, ESR1, SHOX, GEMIN8, NPC2, RPAP1, ZBTB39, APBA3, TTC21B, ATRX, IFI35, SORBS2, NPHP4, KCNC2, H2BC13, LRRC8D, POU2F1, CEACAM4, SNCA, NSF, VPS41, MYBPC3, SLC14A2, ABCB8, OR12D2,
GNA15, ZNF211, CEMIP2, OR7A17, NELL1, DRD2, RHPN1-AS1, APBA1, TRIM5, HNRNPUL1, ATP8A2, CPM, HDAC7, GSTM1, OR2S2, LMX1B, KIF3A, PRDX3, LOC100131510, ZBP1, ADISSP, ZNF814, EFR3B, ST6GALNAC2, TYW2,
NFATC1, CYLD, UFSP2, TWNK, MGAT5, SF3A2, RESF1, NOS1AP, LTC4S, RFC1, DDX28, COPZ2, RAB3IL1, INSL3, MRPL58, GUCA1B, BORCS8, RPN1, PHOX2A, CEBPG, ZNF134, ENOX2, ERCC4, RAC1, ADI1,
TMPRSS5, STXBP5L, GRK1, MROH7, LAPTM4A, CHIA, HP1BP3, CHTOP, ACAD10, CGRRF1, PSMB1, GPN1, GIPR, HDAC11, NPPA, TRPV5, ZNF586, ALOX5, COLQ, CFAP410, LGSN, IKBKE, KRT35, COPZ1, SEMA4F,
SLC26A2, SSX7, IDS, HSF2, MTNR1A, PSAP, AMN, LINC02249, ALX1, UTP14A, KLF7, PLA2G2E, SDHD, F2, BTNL3, LOC440792, CDK19, SUCLG1, RNF39, E2F2, SSBP1, MOSPD2, NPY6RP, IRS4, RPS21,
CAMKK2, MAPK3, PSMD9, EEF1AKMT2, RARB, LPIN1, GOLGA6A, DBH, VWA7, MIR600HG, RCVRN, RCN1, RPL9, SLC18A3, SYN3, VPS33A, ULBP1, SPAG11B, KMT2A, FMO6P, ZNF783, SULT1E1, GNAI1, CHRNA10, HAPLN1,
CTSZ, MRPS12, PPARD, NOS1, KCNG1, TLX1, NUP88, CLBA1, ZBTB7B, DHDDS, TBC1D22A, GPR6, EXOSC5, ACTA2, CFAP70, LDHC, ATR, WSCD2, NME7, PLAG1, WASF3, OR7C2, DLG4, HP, LGALS13,
HLA-DMB, ASMTL-AS1, MAP2K2, THAP1, ZNF343, PKDREJ, DPH5, SMARCD1, IBA57, TMEM14A, IFT122, RPL24, LINC01711, MTERF1, DLX4, TULP1, OR7A5, LAS1L, MAS1, PBX2, NBPF10, SMOX, PPFIBP2, LOC339290, SLC7A1,
NCOA3, RIN3, SIL1, EMC7, NOX5, GLRX3, MICOS10P1, FHL3, FPR1, ZFP64, PKIG, ASL, PCDHA3, CD40LG, SHC3, AKAP8L, SUSD6, PHF7, EHBP1L1, ITPR3, SLC1A4, HTR1E, PTPRN, WDR48, NOL6,
IL21, NGF, TRBC2, CT62, FBXO22, GFER, KIAA1549L, SNTG2, PVT1, ITGA6, DPAGT1, SYT12, CUEDC2, CD3E, COQ4, ARB2A, PRKAG2, PSMG1, DNPH1, GALT, ARK2N, BMS1, KIFC3, MAP3K19, CDKL2,
GLT8D2, CASP1, PATZ1, ACSL6, GON4L, OGFOD3, CHMP2A, REN, FOXO4, LLGL1, TRAF2, GABRB2, ABI2, HOXA5, KCNIP2, MAP2K5, PRCP, IL6R, NRTN, KCNK2, IL19, METTL5, NACA, GNL3LP1, EDEM2,
FARS2, ADAM7, HOXC8, MEGF6, LINC00342, ALK, CCT8, PRG4, DNAJC4, ACSM3, OR1F2P, CLN6, R3HDM4, TLE6, LOC145678, PSTPIP2, ACACB, FASLG, TMEM223, DTX2, TBC1D19, VILL, SLC68A1, EEF1B2, WDR5B

Down-regulated or lower (300):
MYH7B, FBXL6, CCDC144A, DRG2, REG1CP, IL3, ATXN3L, BIRC7, FBXO4, LGALS2, MTMR1, RAD51D, EIF2B4, INPP5E, P4HB, FGF8, CUTA, ECPAS, ADRA1B, CNTLN, USP33, SLC25A31, ZNF254, IFNA10, LEPROT,
TGFA, GSAP, SH2D3C, ACAP2, PDGFB, ZNF41, FABP2, TRPA1, CCHCR1, MMP12, LOC1720, GPR85, SLC5A7, GARNL3, AFF1, CFAP74, CEMP1, ARFIP2, CRISP1, ATP1B1, KLF8, SLC22A2, TIMM8A, KPNA1, IFNA2,
NACA2, SERPINE1, TAB1, GGA1, H4C13, KLHL36, NUSAP1, GRM1, USP49, BRDT, CDH20, MAN1A2, CCL5, LORICRIN, H4C8, HTR7P1, H2BC14, MYH13, ADGRA2, RAB3A, BMPR1B, CADPS, TFIP11, UEVLD, GABRG3,
TONSL, PRAMEF11, ATP6V0D1, ARL2BP, ZBTB7C, GRIN2D, SDK2, PDK2, TSPAN15, CDKN1C, RORB, ZNF79, SLC4A7, DPF3, SNRNP200, PAGR1, SEC62, PTGER3, MCAM, HYMAI, PDZRN4, VRK3, EHMT2, H2BC11, PSORS1C1,
OR5I1, PDC, ULK4, ICA1, IFNA6, FCGR1A, UQCRB, POU1F1, SEC14L4, NPPC, VPS50, ELAC1, IMPG2, MAPKAPK5-AS1, LOC100287590, MORC1, GCN1, TNF, TEX10, OPN1SW, ACKR5, ATAD2B, TBR1, CDY1, CCS,
ZP2, CTAGE9, PEX14, TSSK1B, TRPM3, NOX3, PRDM13, PCDHGA11, GATB, DRC4, ANKRD36BP2, AKIRIN2-AS1, KRT2, MSRB1, NDUFC2, UBQLN3, RNF40, TMEM80, POPDC2, DGKE, NPTXR, MPL, SLC5A4, EPN2, RMI1,
ERBB3, CYLC2, SUGP2, OAZ3, RRS1, FRS3, DELEC1, GSC2, REL, EIF5, TLL1, HIP1R, LARGE1, GFRA2, POM121L9P, LARP1, TM2D1, NSDHL, NR2F6, AFF4, AP4E1, H2BC7, LRIT1, SLC25A20, ZNF442,
PBOV1, TEF, KRT3, GLRA2, CLUHP3, UTF1, HEXA-AS1, PPIAL4A, XPNPEP1, PPARA, TNP2, DRD3, AGFG1, FOS, MLNR, PPM1G, USP10, GPC4, ZNF821, KRT36, SAMHD1, MTMR3, DDX4, KIF25, GNAQ,
FANCL, GDF2, LOC257152, SLC25A42, CLOCK, POLR2J4, PANK2, LINC00837, OTUD7B, ANAPC2, PSG9, PPP2R2D, MLXIPL, MTO1, ASIP, KIAA0087, CEP162, HUS1, BFSP1, MAP7, CYP19A1, OGDH, SYNC, EPB41L4A, PAGE1,
TIPARP, PKD2L2, ZNF3, CACNB3, LDHAL6B, DMP1, VN1R1, ANAPC10, UCP3, LPAL2, HLA-DOA, TBX1, PPP2R3B, GJB3, DOCK10, UBXN4, MBD4, PCDHB13, TFEB, SF3B1, PAX9, BPNT1, KRT76, SEC24D, ABHD8,
LBX1, CMA1, ZBTB33, CPTP, CD83, ADRA1A, PRPS1L1, BCO1, OIP5, SAP30L, PCDHGC3, TRMT9B, TRAPPC2, FZD8, ITGAM, CYP4A11, PLAC4, ALDOAP2, ZNF271P, RMND5B, GPR37L1, UBE2A, SPACA1, EPHA1, TBC1D22B,
NRDE2, NSUN5P1, TRIP11, GSTK1, ASCL2, ZMYM4, SLC4A1AP, SCN11A, POLD3, INVS, E2F1, RIBC2, CHRNE, PHIP, LOC729799, PPP2R5A, WNT16, TRIM52, CNTNAP2, TDRD1, MBOAT7, MED25, DENND2A, CRYBA2, GAST
